# Phenelzine

Organism: Homo sapiens
Source: Enrichr library LINCS L1000 Chem Pert Consensus Sigs
Set type: genes differentially expressed after treatment with a drug or compound
Resource: https://maayanlab.cloud/sigcom-lincs/#/Download

Up-regulated or higher (246):
BARD1 EDN1 FOS HSPA8 CDC42 ZEB1 GFAP ADORA2B LANCL1 NET1 APOC2 PCLAF SELENOT FILIP1L SLC4A4 TNIK DKK1 PRKCB ALDH5A1 CXADR ITIH2 BAALC TAL1 STAP1 GINS1
PLAC8 P2RY14 SRSF7 NPM1 HPRT1 TCERG1 PBK RNASE2 TSC22D3 KANK1 BTG3 FKBP10 TMEM100 NRGN CCND1 PCNA NQO1 AP1S1 MRTO4 GPM6A SORBS1 LMNB1 APOA2 HAUS2 RBM3
OGT RBBP4 SH3BGRL GDI2 POLE2 DUSP1 CD69 ERH TMC5 RAD54B PTCH1 TARBP1 BRCA1 NEDD9 ADK LARP7 ADD3 EFHD1 CLC PDAP1 TBL1XR1 DLG5 KIF5C ZNF395 UBE2G2
TNS3 CFAP20 GADD45B MRPL15 GTF2H3 TSC22D2 PLP1 HACD1 MPO AURKA TIPARP F2R APOB LOX SRGN CFAP298 F3 PUF60 THOC1 DDIT4 PON2 MYCBP PER1 CCNL1 VPS72
ADAM28 CCNA2 APEX1 WEE1 SRSF1 ZNF91 CNN3 ACSL5 UBE2C ZNF721 RANBP1 VAMP8 COQ2 DKK3 NR3C1 PPA2 GLIPR1 AHSG PNN MRPS16 PAICS AFP TPBG RGS1 ASH2L
HNRNPD GINS2 CP CCNB1IP1 ELANE LSM6 FAM216A ZWINT TCEAL9 OXA1L COL5A1 PDE8B ABLIM1 CDC123 EREG ID1 RRM1 DUT FOSB CCL2 NUP37 PGC AZGP1 FOSL1 YIPF5
THBS1 EGR3 RAB5C PER2 CDC25A PIGB SIK1 SRSF10 BEX1 SPTBN1 FSD1 LRP4 MCM4 GLUD2 HOPX ACP6 EIF2S3 SUMO3 CNN2 FAM3C SLC38A2 SRPX2 THY1 PARP2 FKBP11
TOMM22 TMEM50B DCLRE1C MRPL35 DUSP2 ID3 TSPAN5 ATP8B1 DACH1 MUC5AC HSPA14 IL6ST ZNF665 ELAVL1 VTI1B NUTF2 SPTAN1 BIK NNT MMD CDH2 GTF2I MRPS28 TFDP1 ITGBL1
PSMC3 PPP2CB UBQLN2 TYMS SRSF3 UBE2E3 NREP NFATC3 CALD1 NETO2 S100A10 NUDT11 TP53I3 PRR11 CETN3 ALCAM FHL1 EPCAM UNG EGR1 ZNF160 TAF9B KLF9 CLEC11A FKBP5
SPRED2 RBM39 RGCC PRDX3 PLK1 GSTZ1 TF SRSF5 TSPAN6 CYP4B1 IFI16 ZMYND8 AREG IFRD2 MCL1 ZNF266 LAMP5 GDE1 F2RL1 BEX3 KLF6

Down-regulated or lower (247):
ACKR3, ACSL3, ADA2, ADAMTS1, ADAMTS5, ADCY9, AHSP, ALAS1, ALDH1A3, ALDOB, ALOX5, AOX1, AQP1, ARL4C, ARMCX1, ASCL1, ASMTL, ASS1, ATF5, ATMIN, BHLHE41, BLVRB, C1QA, C1QB, C5AR1,
CA12, CALB1, CALCA, CANT1, CAPN6, CD14, CD55, CD7, CDKN1A, CFD, CHGB, CHI3L1, CNPY3, COMP, CPB1, CRISPLD2, CRY1, CSRP1, CTH, CTSD, CTSK, CTSL, CXCL1, CXCL10, CXCL3,
CXCL5, CXCL6, CYB5R2, CYP26B1, CYP27B1, CYP51A1, DCLK1, DDIT3, DDX10, DES, DHCR7, DLK1, DNAJB6, DNAJB9, DYRK3, EDNRB, EFHD2, EIF2AK3, EPB41L3, EPHX1, FABP4, FADS1, FADS2, FAM50A, FBN2,
FBXO21, FCER1G, FDFT1, FGFR1, FGL2, FOXO4, G6PD, GAS1, GAS6, GCH1, GEM, GGT1, GNE, GPRC5B, HCK, HMGCR, HMGCS1, HMOX1, HOXC6, HS3ST2, HSPA6, ICMT, IDI1, IFITM1, IGF2R,
IL13RA2, IL1RN, IL2RG, IL32, INHBA, INSIG1, INSR, IQGAP1, IRF4, ISG20, ISLR, ITGAM, ITM2A, JCHAIN, KCNK1, KIF1A, KLF11, KLHL21, KLHL24, KLK11, KRT14, LARP6, LIPG, LITAF, LPAR6,
LPCAT1, LPIN1, LRRC49, LSP1, LSS, MAGEA12, MAGEA3, MAGEA6, MAOA, MATN2, MAZ, ME1, MGP, MME, MMP1, MMP10, MMP12, MMP7, MMP9, MSMO1, MT1G, MTRR, MTUS1, MXRA5, MYO1D,
NBL1, NCF2, NFE2L1, NPC1, NSDHL, NUCB1, NUPR1, OLFM4, OSTM1, PAPSS2, PARM1, PCP4, PCSK1, PDGFA, PDGFRL, PDLIM1, PDLIM4, PITPNC1, PKP1, PLA2G15, PLAAT3, PLD3, PLEKHM1, PLK2, PLVAP,
PMP22, PNMA8A, POR, PRKACA, PROM1, PRSS8, PRUNE2, PSAP, PTPRE, QPCT, RABAC1, RBP1, RET, RGS16, RIMS3, RNF19B, RPS4Y1, RPS6KA1, RRAGD, RRBP1, RXRA, S100A9, SCNN1A, SCPEP1, SDCBP,
SERPINF1, SERPING1, SFRP1, SIGLEC1, SLC12A2, SLC12A7, SLC25A1, SLC38A10, SLC39A8, SLC7A8, SOD2, SORBS3, SPP1, SQLE, SQSTM1, SRD5A1, ST6GALNAC5, STAB1, STC1, STK26, SYNM, TENT4A, TFF3, TFPI2, TGFA,
TGFBR3, TGM2, TLK2, TMEM158, TMEM176A, TMEM176B, TMX4, TNFAIP2, TNFAIP6, TNFSF10, TNS1, TPD52L1, TRIB3, TYMP, TYROBP, UGCG, VAMP2, VCAM1, WASL, WBP2, XCL1, XYLT1
